# LRATD2

Organism: Homo sapiens
Source: CM4AI KOLF21J CRISPRi Gene Perturbation Atlas, Harmonizome

Up-regulated genes (227):
HHEX, USP26, LRRIQ4, NRGN, ASB1, BICD1, ITGB3, ENTPD8, INSRR, ADGRA1, POM121L2, MYO7A, APOL1, FOXI2, LRRC63, OR52N4, CHRND, OR2AT4, TAPBP, IRX1, PRODH2, CATIP, KLKB1, ST18, PACSIN1,
LPO, LSM8, SPATA4, OR5V1, PROP1, TMEM275, PET100, FUT5, PCMTD1, USH1G, NAPRT, LILRB3, ACSL5, ALOX15B, P2RY6, TMEM35B, SLCO1C1, TRPC5OS, GSTT2, CIMIP6, GALP, CFAP97D2, RPL35, PITPNM3, NUPR1,
CDO1, SIRPB2, NT5DC4, ADGB, C1orf105, UGT2B15, VSIG8, MS4A4A, RAX, BSX, DDTL, CLUL1, CD160, PHF7, KLHL31, CD300LF, SETD2, GFAP, GPD1, THBD, GALR3, AMER2, AQP3, OR11G2, NR4A3,
BTK, CCDC38, F2, SLC32A1, PAX7, SLC5A8, CATSPER1, SLC17A3, CD27, CCR6, ZEB2, FYB2, KCNT1, GRIP2, PAIP2, LCT, CH25H, SCGB1A1, ROBO4, MPP4, YWHAE, ITIH4, CSTA, FKBP1C, ENPP7,
WDR45, RHCG, KASH5, FAM9C, C6orf163, HOXC11, KMT2B, PAX2, SLC22A16, CYP3A43, MIP, MARS2, PSCA, TUBB, OR51I2, IGF2, UBE2B, VTCN1, CHRDL2, POTEI, HAO2, B3GNT8, PPP1R3E, HNRNPM, PTP4A1,
TMEM184A, C1orf141, SDR16C5, HPR, BFSP2, SLC6A17, LRRC71, SERPINA10, LMBR1L, NPIPB8, ERP29, PKIG, DMTN, CIBAR2, GYS1, WNT10B, CASP9, ATL1, PCDHB4, SLC34A2, SYCP2, H4C11, AK4, IZUMO4, MOBP,
TEX35, IL22RA2, TM4SF19, SBK3, GSDMA, CTSE, SLC26A1, CLEC19A, EPX, GP1BB, GPR75, GPER1, CELA2A, PRRG1, KCNK2, P2RX1, TMEM242, ILKAP, SLC6A19, U2AF1, MORC4, PLIN1, CIMAP1D, ZFAND6, DUSP13B,
ADAM9, HMX1, SLC31A2, TIFAB, IRX5, TMLHE, ZDHHC9, NYX, AFDN, SPTBN2, TRPV5, TMEM161B, TNS4, POF1B, WEE2, TMOD4, CRYBA1, TOPAZ1, CASQ2, INHBB, TMEM244, KLHL26, HIGD1B, TECRL, BTN3A3,
MED25, ZNRF1, PRR5L, ASB5, TMPRSS4, CFAP54, NAA25, BCO1, BBS4, TWIST1, HPX, SLC26A4, WDR87, PCDHGA3, WFDC6, DPF1, FYB1, SV2C, AQP6, GNA15, ZBTB45, MS4A15, CXCR6, KCNE2, OOSP1,
CTNNA3, FAM187B
